HMGA1 (DataSet_02_75)
Homo sapiens, KnockTF

Method: differential expression after knockdown or knockout of a transcription factor or cofactor; direction is not given

Most changed genes, in the source's order (500):
A2ML1, WNT6, SULF2, BTNL2, GSTM5, SDK1, TMEM108, EPHA4, PLPP3, OR4N3P, VXN, CPLX2, EPS8, LCN15, OLFML1, LGI1, ANGPTL3, RNF175, ARHGAP20, MDFI, COL16A1, MYO5C, XAGE5, KCNA4, LIN7A,
PLD5, ABHD12B, ZNF114, CAGE1, CYP4F8, H4C12, ASB15, CACHD1, SGMS2, TMEM132A, NKD1, ATCAY, TBC1D30, ATP1A4, COL2A1, SULF1, ZNF385D, NID1, SPOCK1, ERG, PPP1R1C, PRDM9, ACSM5, ST18, NID2,
CLIC6, GALNT3, ACTC1, HDX, SERPINF2, DNAI3, FPGT-TNNI3K, CIMIP5, IL1RN, SLC6A7, CELSR1, ARMS2, PTPRK, PTGDR, ZNF683, FA2H, HAO2, SNTG1, KLK11, ZNF648, GBP3, OR52B2, EPN3, FRMD4B, GJB5,
PTH2, LOC643733, SFTPB, DNAH7, PIGR, IHO1, KRTAP10-10, KCNQ1, DCLK1, OR1M1, SAXO5, SCN1A, C9orf43, USHBP1, ARSI, TP53AIP1, F13A1, SLC47A1, AIRE, DNAH2, CTRB1, GRIP1, ENPP7, RARRES1, COL8A2,
PROM1, PPARGC1A, BOC, PTPRD, DENND2D, FAT3, ANKS1B, OR2T2, CEACAM22P, FAM180A, LMO3, CPN1, BMP4, DPYD, IFI44L, FAM50B, CHRNA1, CDH17, PDE10A, SIPA1L2, GFPT2, MTUS2, TGFBR2, KIRREL1, RYR2,
PRTN3, PSCA, NPFF, KRT78, CP, DMRTC2, CSMD2, CNGA3, NOX5, TACR1, HOXB13, SFTPA2, DNER, POU2AF1, KRTAP5-8, ANKK1, CMTM2, MPO, STARD13, PSG7, SPINK1, LOC285593, DZIP1L, PDGFRB, MMRN1,
ASXL3, OLFML2B, ODAD2, A2M, FAM187B, ARHGEF37, EFNA5, RTL9, HOXA11, PPARG, LEUTX, PRAP1, ENOX1, DGKB, ACTG2, LMOD3, TUB, RXFP1, SLC26A9, BTBD6, KRT42P, YBX2, HTR2B, APOL5, PSG9,
ACR, EXD1, HS3ST5, FABP6, NOVA1, FNTB, TTC22, LIMS2, RAX, SLC25A47, UNC80, GBP4, TMEM63C, TTC16, CFAP65, OPALIN, LGALS17A, BPESC1, C8orf34, TRPM3, NKAIN4, PAQR5, DUOXA1, LIAT1, ARMH1,
SLC46A2, CDH18, KRT77, LAMC2, ASB5, IGFL4, LOC100289650, ESPNP, TAFA5, IZUMO2, HYAL4, PPP4R4, SLC34A1, ST6GAL2, LINC01600, ABCA1, BNC2, TMPRSS12, LCTL, SLC6A17, ZNF682, RD3, ANG, ZNF469, LOC283194,
ABCC12, GALNT9, TASL, ARHGAP40, DMGDH, PRR5L, ADAM18, ALDH1A3, ACTN3, GHRHR, HAL, PLA2G3, CARD18, TBC1D3B, CHRNA6, KCNE4, B3GALNT1, ZNF354C, SLC25A2, CCL25, IRGC, TAAR8, LRRC1, BARX1, FHOD3,
VGLL3, CPVL, MT3, FAS, MAPK10, OTOF, C1orf21, SOX9, IL10, GADL1, XIRP2, CDS1, CDH2, P2RY14, RIPK4, SLIT3, SERPINA11, GOLGA6L6, C7, KLHL33, CTNNA2, FAM151A, BCAR4, MACROH2A2, MS4A2,
CYP4A22, CD8B, TPRX1, SACK1E, ZNF532, GZMB, SCHIP1, CNTNAP4, FHIP1A, OR1F1, NLRP9, EMBP1, SLC28A1, SLC15A1, GDF3, TSPAN12, ZNF750, TSPYL5, SLC38A3, CBY3, TARM1, PLXNA4, TTC39C, OR2M5, OR10P1,
CTSW, MYBPC2, CHN2, TLL1, NUAK1, CHGA, FERMT1, TECTA, SLC1A2, CD5, GHR, PEX5L, C4BPA, AANAT, SCN7A, PRDM16, GUCY1A2, SLC45A2, ENPP6, KRT1, GJB1, SLITRK1, RNLS, MFSD6L, PLEKHN1,
PLA2G2A, HRNR, LOC283038, RBMS1, PFN2, LRRTM1, DNAH9, SPMIP5, GPR141, FMO3, LY6D, EPS8L3, SLC12A3, GBX2, PRSS42P, FAM3D, CSHL1, CASP4, HRH4, HTR3A, KCNJ5-AS1, LRRN1, UBL4B, RPL31P11, PRKCH,
NOTCH2, RMRP, GDNF, TLL2, STOML3, SUSD4, PADI4, MS4A14, XIRP1, TCHHL1, CLEC9A, LPAR1, LMAN1L, CCL27, CLEC10A, ATP10D, GPR62, MSR1, F10, TRIM9, MYOG, SHROOM4, SCN4B, NTM, CALML6,
GPAT2, AMOT, SRSF12, NRXN1, RMST, IRF5, SPAG11A, KRTAP5-6, EDA2R, KNDC1, CHRFAM7A, DYDC2, DIO2, NLRC5, CRYBB1, CPNE6, FGF9, OGN, HSPA2, CA6, IRF4, FBN2, ASB10, DDAH1, ANGPTL7,
NIPAL4, RXFP4, ACOT1, WEE2, ARHGEF33, OR1D5, SLC4A5, AGXT, CNTNAP2, STOX2, ELF5, OR10G8, RPSAP52, NRXN3, C4BPB, CGA, CLDN16, FGF12, EGR2, LILRB2, PLA2R1, EBF1, GRM7, OTOAP1, SHROOM3,
UPK2, B4GALT6, VCAN, ADAM32, TSSK2, OR5AK2, VTCN1, SCEL, CHRNA9, CSRNP3, UGT2B17, GLT6D1, LOC152225, GATA4, ODF1, OR2B11, TLR5, GPX1, CNDP1, SLC24A2, IP6K3, NCF1C, PARM1, SELENOV, MCTP1,
LRRN2, RFPL2, CCR2, KCNJ10, TRIM31, LOC340357, ELAVL3, SEPTIN3, NALCN, TMEM176B, KCNJ2, BATF, SLC2A6, CNTN2, MASP1, SEC14L4, KIAA0319, PLCXD2, C20orf144, KIF2B, FAM151B, C8orf74, FAM66B, CD96, OSBPL1A,
MIAT, H4C13, CALCR, ARHGAP31, ADAM7, NTN4, CTTNBP2, RASD2, SIRPB1, KLF8, HOXA3, GABRA4, CHIA, FST, SSTR1, GASK1A, ADAMTS19, INA, SYN2, ESYT3, DDR2, FRZB, CXCR1, MAMDC2, LPAR3
